# CPC017 A375 6H-digitoxin-10.0

Organism: Homo sapiens
Source: Enrichr library LINCS L1000 Chem Pert
Set type: genes differentially expressed after treatment with a drug or compound
Resource: https://clue.io/

Up-regulated or higher (82):
- AASS (aminoadipate-semialdehyde synthase)
- ACKR4 (atypical chemokine receptor 4)
- ACSF2 (acyl-CoA synthetase family member 2)
- ALDH7A1 (aldehyde dehydrogenase 7 family member A1)
- AMDHD2 (amidohydrolase domain containing 2)
- AP2S1 (adaptor related protein complex 2 subunit sigma 1)
- APOO (apolipoprotein O)
- ARHGAP28 (Rho GTPase activating protein 28)
- ASAP2 (ArfGAP with SH3 domain, ankyrin repeat and PH domain 2)
- AURKA (aurora kinase A)
- BCLAF1 (BCL2 associated transcription factor 1)
- BLTP2 (bridge-like lipid transfer protein family member 2)
- C11orf71 (chromosome 11 open reading frame 71)
- CA14 (carbonic anhydrase 14)
- CALHM2 (calcium homeostasis modulator family member 2)
- CAP2 (cyclase associated actin cytoskeleton regulatory protein 2)
- CAPN10 (calpain 10)
- CAPZA2 (capping actin protein of muscle Z-line subunit alpha 2)
- CARMIL1 (capping protein regulator and myosin 1 linker 1)
- CCDC59 (coiled-coil domain containing 59)
- CD44 (CD44 molecule (IN blood group))
- CEP104 (centrosomal protein 104)
- CEP131 (centrosomal protein 131)
- CEP72 (centrosomal protein 72)
- CH25H (cholesterol 25-hydroxylase)
- CHD8 (chromodomain helicase DNA binding protein 8)
- CHEK1 (checkpoint kinase 1)
- COIL (coilin)
- COPS8 (COP9 signalosome subunit 8)
- CSTF2T (cleavage stimulation factor subunit 2 tau variant)
- CYP51A1 (cytochrome P450 family 51 subfamily A member 1)
- DECR2 (2,4-dienoyl-CoA reductase 2)
- DNAAF2 (dynein axonemal assembly factor 2)
- EDEM3 (ER degradation enhancing alpha-mannosidase like protein 3)
- ELF5 (E74 like ETS transcription factor 5)
- FAM149B1 (family with sequence similarity 149 member B1)
- FBXW10B (F-box and WD repeat domain containing 10B)
- FRY (FRY microtubule binding protein)
- G6PC2 (glucose-6-phosphatase catalytic subunit 2)
- GRM5 (glutamate metabotropic receptor 5)
- GZMA (granzyme A)
- H4C4 (H4 clustered histone 4)
- HNF4A (hepatocyte nuclear factor 4 alpha)
- HNF4G (hepatocyte nuclear factor 4 gamma)
- HNRNPA3 (heterogeneous nuclear ribonucleoprotein A3)
- HOXA1 (homeobox A1)
- IER3IP1 (immediate early response 3 interacting protein 1)
- IFNW1 (interferon omega 1)
- IL17RC (interleukin 17 receptor C)
- IL22RA1 (interleukin 22 receptor subunit alpha 1)
- JUN (Jun proto-oncogene, AP-1 transcription factor subunit)
- KDM4B (lysine demethylase 4B)
- KLHL26 (kelch like family member 26)
- L1CAM (L1 cell adhesion molecule)
- LAP3 (leucine aminopeptidase 3)
- LDAH (lipid droplet associated hydrolase)
- LIMCH1 (LIM and calponin homology domains 1)
- LPCAT4 (lysophosphatidylcholine acyltransferase 4)
- LY75 (lymphocyte antigen 75)
- MSX1 (msh homeobox 1)
- NOS2 (nitric oxide synthase 2)
- NPM1 (nucleophosmin 1)
- NUDT7 (nudix hydrolase 7)
- NUP93 (nucleoporin 93)
- NUSAP1 (nucleolar and spindle associated protein 1)
- OTUB1 (OTU deubiquitinase, ubiquitin aldehyde binding 1)
- PEX1 (peroxisomal biogenesis factor 1)
- PGRMC1 (progesterone receptor membrane component 1)
- PPIL2 (peptidylprolyl isomerase like 2)
- PPP2R5B (protein phosphatase 2 regulatory subunit B'beta)
- PRCP (prolylcarboxypeptidase)
- PSMA2 (proteasome 20S subunit alpha 2)
- RAD50 (RAD50 double strand break repair protein)
- RAP2A (RAP2A, member of RAS oncogene family)
- RIMS2 (regulating synaptic membrane exocytosis 2)
- RNASEH2A (ribonuclease H2 subunit A)
- SLC38A6 (solute carrier family 38 member 6)
- TBC1D1 (TBC1 domain family member 1)
- TCF12 (transcription factor 12)
- TMEM106C (transmembrane protein 106C)
- UBE2C (ubiquitin conjugating enzyme E2 C)
- UTP14A (UTP14A small subunit processome component)

Down-regulated or lower (66):
GZMK, PCM1, BMP1, AKAP17A, CHD3, BMP7, AGPAT1, CD33, EIF1AX, ETF1, FAM53B, FOXG1, EML3, CDC45, CENPC, DMAC2L, AUP1, PPP2R5D, HFE, ACTL7A, NPEPL1, BHLHE40, EDNRB, ATP5MG, AIF1,
ADAM28, RERGL, CASP3, CD55, FASTKD2, AMACR, BFAR, B4GALT1, YME1L1, ATXN7L1, EHD1, KRT4, AOX1, CLCA2, ANK1, LYRM1, FH, SLC25A16, BCAT2, CASP1, STAT5B, GJB3, AP3S2, MISP, COL5A1,
ASGR2, ASPN, ABCB6, CYLD, BNIP3L, VIPAS39, ADD3, MELK, CREBBP, HESX1, OR7C1, HPCAL4, ISL1, ZNF500, CASP7, TMEM258
